CA12
Homo sapiens, Harmonizome dataset LINCS L1000 CMAP CRISPR Knockout Consensus Signatures

carbonic anhydrase XII. Carbonic anhydrases (CAs) are a large family of zinc metalloenzymes that catalyze the reversible hydration of carbon dioxide. They participate in a variety of biological processes, including respiration, calcification, acid-base balance, bone resorption, and the formation of aqueous humor, cerebrospinal fluid, saliva, and gastric acid. This gene product is a type I membrane protein that is highly expressed in normal tissues, such as kidney, colon and pancreas, and has been found to be overexpressed in 10% of clear cell renal carcinomas. Three transcript variants encoding different isoforms have been identified for this gene. [provided by RefSeq, Jun 2014] (NCBI Entrez Gene Database, 771)

Link: https://ncbi.nlm.nih.gov/gene/771
Set type: gene perturbation
Association: gene-gene associations by differential expression of gene A following perturbation of gene B
Measurement: gene expression by L1000 assay

Increased expression (249):
CXCR4 FGFR3 SLC1A1 CXCL14 VAV3 IMPA2 GRIA2 IL17RB SPON1 FASN ESR1 PRDX2 LOX SCGB2A1 TLCD3A CLU TFDP1 RPA3 SELENOP POSTN HBB PTPRZ1 CEMIP GAD1 CRIP1
SAP30 CXADR CASP2 FAR2 CA2 TMT1A GPM6A ANOS1 ABHD6 POLE2 ASPN HELLS CYCS GINS1 COMP OLFM1 EMX2 C1QTNF3 TSPAN13 TMEM50B NRN1 HAT1 KDM5D SPARCL1 SLC22A4
HNMT CCNE2 CGRRF1 COL10A1 GMDS LAMP5 CDCA4 S100A8 FGFR2 WFDC1 ASF1B MFAP5 HSPA13 F2R DNAJA3 EEF1E1 WNT5A EGR3 GAS1 NQO2 TNFSF13B BTG3 TFF3 GLTP PBK
HILPDA HNRNPL RCN2 ATXN1 PSAT1 RMI1 IFITM1 SEPTIN11 PNO1 CLDND1 HOXB2 BAALC SRGN ATP6V0E2 BIRC5 CBR3 NDP MAP7 RBBP8 DCAF10 FAIM RAD51AP1 ARID4A PPM1H BCAT1
DCXR ADAM28 PDZK1 RNASEH2A DCUN1D4 SORD DLX2 LEFTY1 AKAP11 CARMIL1 FKBP5 C14orf132 CPVL ALDH6A1 LYZ SLC30A1 SLC6A8 CETN2 MAMLD1 FANCG LRIG1 EVL HMGA1 GPSM2 EGLN3
RRM2 HADHA TXNDC9 MYCN CFD PLPBP SUB1 BPHL OIP5 HLA-DRA ADCY3 CD99 TP53BP1 SEL1L3 SCP2 FAM107A CCNA2 NUSAP1 CYP26B1 HIGD1A MDFIC UGP2 TRH PCGF2 PSMA3
WDR76 TERF2 PRIM1 DCK CAPZA2 CXCL12 PTCH1 SIPA1L1 HOXB6 SLC38A1 RAD54B B3GNT1 SELENOT PMS1 ENOPH1 RIDA SLC9D1 PDCL CD48 STMN1 YES1 SH3YL1 ACOT13 MCM6 ASB13
SPC25 GEMIN2 ECI2 UBE3C PRR5L HOXC6 TUBGCP4 SS18L2 NR2F1 WFDC2 FKTN CENPF C8orf33 HSD11B2 F2RL1 BEX1 NCAPD2 TBC1D16 COL3A1 ZNF468 GPR37 ZNF318 COL11A1 POGLUT2 DDHD2
TEX30 SLC3A1 CHEK1 MAPKAPK5 PCLAF GJA1 IL1R1 CAAP1 ZBTB18 NAE1 CCNC ASRGL1 MANSC1 DIXDC1 GMFB EIF2S3 EEF1A2 PGM1 ZNHIT3 TMX1 CADPS2 FUT9 CRLF3 SNAP25 NUDT21
PIGP PAXIP1 EPB41L4B VCAN PTGER3 ADI1 ACTA2 CNOT8 NCAPG2 PSIP1 ABHD10 SLC26A2 LTBP1 TASOR MAD2L1 ACTR3B PCNP DMTF1 TM2D1 MED28 PPA1 CST3 ECHDC3 SEMA6A

Decreased expression (250):
PLK2, AMIGO2, HSPA1A, CXCL2, LGALS3BP, KYNU, PEG10, KRT7, AKR1B10, TGFBI, TM4SF1, FGG, DLK1, UCHL1, GADD45A, HMGCS1, LBH, TGFA, FN1, TFPI2, MALL, DDX42, POU2AF1, ADGRG6, IER5,
TGM2, HMOX1, CCL20, GPX2, MZB1, CXCL1, GRN, ITGA3, CXCL5, GPRC5A, EPHX1, GABRP, MAP4K4, CTSH, XIC, GAPDH, AKR1B1, JUP, ALDH1A1, TLK2, DYNLL1, CYP24A1, LYN, DNAJB2, CAST,
RIN2, INPP4B, SCPEP1, JMJD6, ATF3, LDOC1, CXCL8, PLXND1, PTPRK, TAX1BP3, BAMBI, H1-2, RND3, IPO13, DDIT3, COCH, CDKN1A, H2BC12, SERPINB2, H2BC5, CHAC1, PCDH9, DHRS2, MAOA, TRIB2,
IRS2, TRIM29, CXCL11, MATN2, CTSD, MX1, VEGFA, P3H2, S100A11, BTG1, RRBP1, SMAD3, MEIS2, MMP1, NAV2, KLK10, NID2, GNG11, CXCL10, KLK11, LAMC2, CLPX, GOLGA8H, TIMM17B, TNS3,
KRT81, ABCC3, DKK1, TARP, FKBP11, ZBED2, TIPARP, GSDMB, KRT15, CMAHP, PYCARD, SPINK1, ADRB2, ERBB2, FGB, GPX3, LIPG, ZC3H12A, TNFAIP2, INAVA, KDM6A, LXN, GAREM1, ALDH3B1, OPN3,
ICAM2, SLC2A6, REG1A, HACD3, CRABP2, PLAAT3, H2AC6, TLE4, C1QA, PPIB, OSBPL9, INPP1, KRT14, SLC3A2, IFRD1, EPHA2, BLVRB, CTSE, TNFRSF17, DPYD, SQSTM1, GALNT14, KRT8, SPATA20, RND1,
TARS1, PAEP, SRSF11, ALDH3A1, JCHAIN, RGS5, CXCL3, GATA6, IFI27, MYBPC2, KLF10, CYP1B1, UBE2L6, THSD7A, SFTPB, DIPK1A, TM4SF20, ISG20, SPEN, GCNT3, ASS1, CXCL9, PRKCA, PSMF1, GPNMB,
SIK1, GALC, LMNA, ZBTB35, HSPA6, HES1, ITGB4, GULP1, MLPH, TP53I3, G0S2, OAS1, DEPP1, NR4A1, TAOK3, VAMP8, AGRN, CREG1, MAF, UPP1, NCAM1, S100A10, AKR1C2, CD38, PDGFD,
CAPRIN2, USP9X, CD14, GLS, PARP12, PDZK1IP1, DYNC1LI2, PLPP2, IDO1, PRSS23, NEAT1, H1-0, MED13, EPB41L3, IFIT3, HERC6, HP, CTSL, ITGAM, STK26, SMC1A, MMP7, TESC, UBR4, AKT3,
LCK, ELF5, YBX3, TCL1A, OLFML2A, A2M, SFTPA2, FGA, GBP1, MAGEA3, SRD5A1, CKM, ADGRF5, NKX2-1, ACP5, KLHL24, GEM, PLVAP, IL7R, OGA, GIMAP6, KCNN2, NRCAM, TNFRSF12A, PARM1
